GRPR knockdown 96h HCC515
Homo sapiens, Enrichr library L1000 Kinase and GPCR Perturbations

Set type: genes differentially expressed after knockdown, knockout, mutation or overexpression of the named gene
Resource: https://clue.io/

Up-regulated or higher (300):
ACACA, ACHE, ACSBG1, ACTA1, ACTB, ACTN2, ADAM12, ADAM15, ADAP1, ADGRB1, ADGRV1, AGAP2, AKAP4, ANAPC2, ANKRD36BP2, ANKS1B, AP2S1, APC2, AQR, ARHGAP26, ART1, ASCL2, ASIC2, ATAD2B, ATF4,
ATF5, ATG10, ATP11A, ATP2A2, ATP6V1D, ATXN7L3B, BCAT2, BICRA, BLCAP, CACNA1S, CACNB4, CALD1, CBARP, CBY1, CCNB1, CCR1, CD226, CDC7, CENPC, CEP152, CHIA, CHP2, CHRD, CIITA, CITED1,
CLCN2, CLN6, CNNM1, COL4A4, COL8A1, COPB2, COPS2, COPS3, COQ7, CPLX2, CSRP2, CTBP2, CYP19A1, CYRIA, DESI2, DNM1, DPY19L1P1, DUSP14, EEF1A1, EGLN2, EIF1, ELSPBP1, ENTREP3, EPB41L5, EPHA1,
EPHA5, EPPIN, ETV3, FAAH, FAM193A, FHIT, FHL5, FKBP15, FLJ20712, FLT4, FOXD3, FSCN2, FSHB, GABARAPL1, GABRA5, GAMT, GCK, GID4, GIPR, GIT2, GLP2R, GNA11, GPC1, GPR4, GPRIN2,
GREB1, GRIA3, GTF2A2, GUCA2A, H1-1, H2AX, H4C7, HABP4, HEPH, HES2, HHIPL2, HLA-DRB4, HPF1, HPS4, HRH2, HSPB1, HTR7P1, IBTK, IGH, IL12RB1, IL16, IL21, INPPL1, INSIG1, IRGC,
IST1, ITFG2, ITGB6, KANK3, KCNC2, KIAA0087, KIAA1661, KLK2, KLRC4, LAMC3, LAMP1, LARP4, LAT2, LBX1, LIMS2, LINC00472, LINC00474, LMNB2, LOC100127886, LRRC3, LRRTM4, LSR, LY6G6E, MACO1, MAEA,
MAGEA8, MAP3K6, MAPK4, MAPK9, MARCHF5, MBOAT7, MEAK7, MEX3D, MGAT4A, MIA2, MIPEP, MMRN1, MMRN2, MRPS18B, MTUS2, MYH2, MYH9, MYL3, MYOT, MYOZ2, NBEAL2, NDST1, NFKB2, NFYA, NKX2-5,
NPEPPS, NXF3, NXN, OAZ1, OR10C1, PACSIN3, PAWR, PCDHA3, PCDHGA8, PCSK6, PDE8B, PDPR, PEX7, PGAM2, PIERCE1, PITPNA, PLEKHM2, PNISR, POLDIP2, POLL, POMC, POR, PPARA, PPP2R2B, PRDX6,
PRKCG, PRPF38B, PRPS1, PRRC2A, PSEN1, PSME2, PSPN, PTEN, PWP1, PYGO1, RAB8B, RAD51, RALGPS1, RANBP17, RAPSN, RGS10, RGS14, RHOA, RNF113A, RNF126, RNF44, RPL13, RPL21, RPL23, RPL23A,
RPL41, RPS4X, RRM2, RSU1, SAFB, SARDH, SBSPON, SCAMP4, SCARB1, SEMA4G, SESN1, SF3B3, SIGLEC15, SLC12A1, SLC25A16, SLC25A17, SLC27A5, SLC33A1, SLC9A3, SMAD4, SNAPC4, SOAT1, SPA17, SPIDR, STK25,
STX18, STX7, STXBP2, TAFAZZIN, TBC1D22A, TBC1D22B, TBC1D30, TCL6, TEAD4, TFPT, THOP1, TLE5, TMED10, TMEM183A, TNFAIP1, TNNC2, TNNI1, TNNI3K, TNRC6B, TNXB, TPM2, TRDN, TRMT44, TRPC4, TSGA10,
TSPO, TUB, UBAP2L, UBE2K, UIMC1, UQCRC2, USO1, UXT, VAV1, VPS39, WASF2, WDR25, XKR8, ZFC3H1, ZNF140, ZNF212, ZNF234, ZNF391, ZNF426, ZNF613, ZNF8, ZNRF4, ZSCAN16, ZSCAN2, ZYX

Down-regulated or lower (300):
ABCD4 ABI2 ACSL4 ACTL6B ADAM20 AFAP1 AGXT AKR1A1 ALK AMPD3 ANXA2 AOC2 AP1S2 AP4S1 ARAF ARL3 ASF1A ASTN1 ATF7 ATG12 ATP8B2 B3GAT1 B3GNT3 B4GALT6 BCL9
BEGAIN BLTP1 BMP8B BMPR1A BTF3 BTG3 C1orf216 C22orf31 CAPN2 CARD10 CASR CBX2 CCDC102B CCNO CD3G CD44 CD58 CD63 CDK6 CDO1 CEND1 CFAP70 CHAT CLNS1A CMKLR2
CNTNAP1 COL13A1 COL21A1 CRCP CRYGA CRYGC CSDC2 CT55 CUL4B DCAF1 DCX DDX49 DEXI DICER1 DNAJC8 DNASE1L1 EFCAB6 EIF2B3 EIF3M EIF4G2 EIF5A2 EIF5B EPYC ESF1 EXOC7
EXT2 EZH1 FANCL FBXO3 FGF1 FGFR1 FHOD1 FIBP FNBP4 FOLR3 FOXN2 FRK FRMD8 FRY GABPB1 GABRG3 GCDH GDNF GFI1B GHITM GML GNAZ GNB5 GOLM1 GOT2
GPATCH3 GPR173 GTF3C3 GTPBP3 H3-4 H3C8 H4C2 H4C5 HAND1 HEATR6 HIVEP1 HOXB8 HUNK IDI2-AS1 IDS IDUA IFT38 IK IL11 IL1RAPL1 ILKAP INPP1 INPP4A INPP5B ITGA10
ITK KCNC3 KIF21B KIR2DL1 KLHL21 KLHL23 KRT37 KRT75 KRTAP5-9 LIMA1 LIME1 LINC00574 LIPC LNPEP LOC100507009 LOC440792 LOC441601 LOC730227 LPCAT3 LPO LPXN LRRC36 LRRC8E LY9 MAGED2
MAGI2 MAMLD1 MAP3K3 MAPK13 MARK2 MASP2 MBNL3 MC1R MCF2L MECP2 MLLT10 MOK MRPS34 MTHFD1 MTNR1B MYCNOS MYG1 NBPF10 NBR2 NCDN NEU2 NFATC2IP NGF NMNAT2 NOL7
NOS1AP NOX1 NXPE4 OR12D2 OR2H1 OR7E19P PAFAH2 PAGR1 PATZ1 PBLD PGS1 PHLDA1 PIGT PIK3CG PIM2 PIN1P1 PKD1P1 PKIA PKN2 PNLIP PODXL POLM POLR2J POPDC3 PPFIBP1
PPID PPP2CB PPP6R3 PRKAB2 PRPF18 PRRC2C PRRG3 PTCD2 PTHLH PUDP PYY2 RAB38 RASSF1 RGP1 RNF2 RORB RPGRIP1 RPLP0 RPS10 RPS6KA4 RUBCN RUSF1 SAP30 SBF1 SCN9A
SCRG1 SDC1 SEL1L SF3B2 SGK2 SH2D1A SH3BGRL3 SHC3 SHOX SIPA1L1 SKI SKP1 SLC10A3 SLC13A2 SLC20A2 SLC35F6 SLC39A8 SLC5A4 SLC66A3 SMAGP SMG5 SMG6 SMPD3 SMUG1 SNX29
SPIN1 ST8SIA4 STX1A SZT2 TAF4B TANC2 TBC1D10B TBC1D2B TCIRG1 TECPR2 TES TESK2 TEX13B TFDP3 THEMIS2 THTPA THYN1 TIA1 TIPRL TMEFF1 TPBG TPTE TSC22D4 TTI2 TTPAL
TUBB1 TUBB2B TUFT1 UBN1 USP11 USP19 UTF1 VEZF1 VIL1 WDR77 WIPF1 WNT1 XIAP XPNPEP3 ZCWPW1 ZMIZ1 ZNF124 ZNF208 ZNF276 ZNF324 ZNF460 ZNF484 ZNF562 ZNF574 ZNF629
